Gene set: Convergent Autism Revealed Course GSE124308 1
Species: Homo sapiens
Database: Enrichr library RNAseq Automatic GEO Signatures Human
Study: GSE124308
Set type: genes differentially expressed between conditions of a GEO RNA-seq study

Up-regulated or higher (250):
HECTD2, GALNT10, SFMBT1, SYTL4, CNKSR2, HPS3, LHFPL6, CNPY4, NBPF26, TACC1, TTC23, SRPX2, SIRAL2, LAMA2, ERBIN, NUCB2, TMEM50A, RGPD1, LRRC17, SLK, AP1S2, CTNNB1, COL3A1, KYAT3, MIR1915HG,
FEZF1, COL1A2, PITX2, HEPH, ZFYVE16, DNAAF3, FSBP, TCEAL8, MYO3A, UBXN10, SEMA5A, RUFY1, ACSS1, AC090094.1, ARL4A, PWWP3B, DNAJB4, MGMT, RP11-632K20.7, EDNRA, EFHB, ARMCX1, SGCE, ISLR, CRH,
DAB2, TDRD7, TRIM39, SDCBP, TSTD3P, IRS4, TRIM69, RELL1, FGF10, LHFPL1, PALMD, DNM1P47, MEIS3P1, TMCO1, NLRP2, CFAP46, RADX, COL24A1, LRRC4C, TRIM6, PDK3, IFT74, ATG4A, RBMX2, GCOM1,
PDGFD, HPS5, SPAG6, H4C11, NBPF3, AC005477.1, CDH11, SHH, RP11-619A10.1, COL4A6, SCPEP1, CNTN4, RP11-1070B7.1, DSP, TMEM47, LRRFIP2, PLEKHH2, PACSIN2, NEDD9, CCND2, STOML3, EVC2, DZIP1L, MAP2K1, MAF,
FAM81B, CMKLR2, FAM184A, VSIG10, APOL2, KLHL12, ANG, ITGA2, RPGR, SLC10A4, TCEAL7, NECTIN3, SNAP47, SLFN5, H2AJ, CTDSP2, PLRG1, IGSF1, GPS2, DSE, CFC1, SEPTIN7, RPL13P12, ITPRIPL2, IFT88,
ELF4, COL11A1, SLC2A12, H2AC14, WIF1, CPVL, TCEAL9, TCN2, POTEF, H2BC14, LPAR6, COL4A5, LXN, ERMN, GLUD2, COL16A1, SMARCA1, GABRB2, ARID5B, NPY2R, NRP1, SOD1, GCNT4, POTEE, NEK7,
CMTR1, ALX1, FOXP1, ABHD12, SPART, MMRN1, RP11-17M15.2, CCDC160, AHCYL2, STRA6, GNG11, GPD2, HTR2C, SELENBP1, CYTL1, FAM174A, FAM133A, COL21A1, TP53BP2, MPZL1, PCYT1B, LYPD1, GULP1, ERLEC1, GALNT11,
ASF1A, AMACR, FOXA1, AGA, PDGFRB, RAB34, CAVIN2, ATP6V1E1, PLEKHA5, GALC, SULF1, TM9SF2, ZFX, RBM23, GPBP1L1, SAT1, BMP7, ARHGAP36, SHC3, SMN1, SLIT2, GLMP, LPAR1, ARX, AMMECR1,
RP11-163E9.2, NAP1L3, SERTM1, XPC, TGFBR3, IL13RA1, FANCL, RBBP7, DDX11L2, BEX3, IRS1, TMEM38B, ARHGAP4, PLS3, TCEAL4, ZMAT4, FST, GLI1, UFL1, MICA, SEPTIN11, SYAP1, MEF2C, RGS6, SPATS2L,
APH1B, KHDRBS3, RXRA, SNX7, LRP8, DPYD, SOX1, KCTD1, SNAPIN, ACBD3, CC2D2A, C1RL, BMS1P13, PIR, METTL18, PLIN2, KNDC1, OSTF1, GPR75-ASB3, SPAG16, PIM1, SP140L, KCNS3, CTPS2, RP11-1070B7.3

Down-regulated or lower (250):
ABCB5, AC000095.12, AC004076.9, AC004980.7, AC006116.20, AC097374.2, AC136352.3, AC141586.5, ACTR3C, ADCY7, AFAP1, AGKP1, AGO2, AK4, AL354822.1, AL592183.1, ALDOB, ANKRD18A, ANKRD19P, ANKRD20A3P, ANKRD34C, ANOS2P, ARL10, ARRB2, ASB15,
C11orf21, C22orf23, CABP7, CAMKK2, CAT, CCDC172, CD163L1, CDHR1, CDY4P, CGREF1, CH17-64J14.4, CRYZ, CSNK2A2, CTC-325H20.7, CTD-2027I19.2, CTSF, CXADRP3, CYP26B1, CYP27B1, DDX25, DDX3Y, DGKH, DLEU1, DTNBP1, DUSP7,
E2F3, EEF1A1P29, EIF1AY, EIF2S2P5, ELF5, EN2, ENTPD1, EPB41L4B, EPS15P1, FAM24B, FBRSL1, FBXL16, FGD5P1, FGF7, FMO6P, FNBP1P1, FOXD4L5, FRG1BP, FRG1DP, FRG1GP, FRG1JP, GCSHP3, GLB1L2, GNRHR, GOPC,
GSDMA, GYPA, HLX, HMGB3P24, HNRNPA0, HOXA10, HOXA6, HRNR, HSD11B2, HSFY2, IQCF1, IRAK4, KBTBD6, KCNV2, KDM5D, KMT2D, L2HGDH, LDHAL6A, LGR5, LINC02693, LLNLF-18A12.1, LLNLR-285B5.1, LRFN1, LRRC61, LRRC8B,
LYRM4, MAPK6P3, METTL15P1, MLLT10P1, MRI1, MTCO1P28, MTCO2P12, MYC, NBEAP1, NBPF20, NEPNP, NF1P1, NLGN4Y, NLRP11, NMD3P1, NOPCHAP1, NPAS4, NUTM2G, OTULINL, P2RX5, PABPC1, PALM2AKAP2, PCBP1, PCDHB13, PCDHGA1,
PCDHGA2, PCDHGA4, PCDHGA5, PCDHGA9, PCDHGB2, PCDHGB3, PDK1, PDPK2P, PEG3, PEX26, PKD2L2, PLEKHG4B, POLR2J2, POMZP3, PREP, PRH1-PRR4, PRKY, PRPH2, PRSS12, PSMA6P1, PSTPIP1, PTCHD3P1, PTP4A1, PUM2, PUS7L,
QSOX2, R3HDM1, RAB2B, RAPGEF4, RASGRP3, REP15, RFX7, RIMS4, RNFT2, RP11-111F5.5, RP11-210N13.1, RP11-32B5.1, RP11-392E22.9, RP11-407P15.1, RP11-564D11.3, RP11-681L4.2, RP11-744K17.8, RP11-810K23.10, RP11-810K23.9, RP11-822E23.6, RP11-823P9.3, RP11-974F13.1, RP5-862P8.2, RPL7P9, RPS4Y1,
RYR3, SCAF4, SERF1B, SH2D5, SIPA1L3, SLC1A6, SLC25A41, SLC30A8, SLC35E3, SMCO2, SMN2, SOX12, SSTR3, STARD5, SV2B, SVIL2P, SYT15, TAL1, TBC1D24, TBC1D7, TBL1Y, TERF2, TIAL1, TMEM176B, TMEM64,
TMPRSS11A, TMPRSS11CP, TMSB4Y, TNIP3, TP53TG3D, TPD52, TRHR, TRIM4, TRIM60P18, TUBGCP4, UBE2E2, UBP1, USP9Y, UTP4, UTY, VN1R1, VRTN, WASF1, ZBED10P, ZBTB44, ZCCHC7, ZEB2P1, ZFY, ZIM2, ZNF132,
ZNF177, ZNF208, ZNF229, ZNF257, ZNF385D, ZNF493, ZNF506, ZNF528, ZNF559, ZNF559-ZNF177, ZNF572, ZNF578, ZNF603P, ZNF667, ZNF676, ZNF717, ZNF728, ZNF736, ZNF770, ZNF772, ZNF8, ZNF849P, ZNF85, ZNF99, ZXDA
